Gene list: CRCGN017_MCF10A.TP53.M_24H:H05
Species: Homo sapiens
Database: Harmonizome dataset Carcinogenome Chemical Perturbation Carcinogenicity Signatures
Description: hexylresorcinol 33.82 um perturbation at 24 h in MCF10A.TP53.M (Carcinogenome)
Set type: small molecule perturbation
Association: gene-small molecule perturbation associations by differential expression of gene following small molecule perturbation
Measurement: gene expression by L1000 assay

Increased expression (28):
- SQOR (sulfide quinone oxidoreductase)
- PPARG (peroxisome proliferator activated receptor gamma)
- NUCB2 (nucleobindin 2)
- ZNF586 (zinc finger protein 586)
- NR3C1 (nuclear receptor subfamily 3 group C member 1)
- OLFML2B (olfactomedin like 2B)
- PYCR1 (pyrroline-5-carboxylate reductase 1)
- KDM5A (lysine demethylase 5A)
- CXCL2 (C-X-C motif chemokine ligand 2)
- TSKU (tsukushi, small leucine rich proteoglycan)
- TNIP1 (TNFAIP3 interacting protein 1)
- CSGALNACT1 (chondroitin sulfate N-acetylgalactosaminyltransferase 1)
- IER3 (immediate early response 3)
- REXO4 (RNA exonuclease 4)
- CTDSP1 (CTD small phosphatase 1)
- ZNF587B (zinc finger protein 587B)
- CXCL3 (C-X-C motif chemokine ligand 3)
- LIF (LIF interleukin 6 family cytokine)
- ZNF134 (zinc finger protein 134)
- TSC22D4 (TSC22 domain family member 4)
- TAOK3 (TAO kinase 3)
- CXCL1 (C-X-C motif chemokine ligand 1)
- IL1B (interleukin 1 beta)
- PROCR (protein C receptor)
- STAT3 (signal transducer and activator of transcription 3)
- DDX10 (DEAD-box helicase 10)
- RELB (RELB proto-oncogene, NF-kB subunit)
- TIPIN (TIMELESS interacting protein)

Decreased expression (45):
- CYCS (cytochrome c, somatic)
- COG7 (component of oligomeric golgi complex 7)
- MRPL15 (mitochondrial ribosomal protein L15)
- ITGAE (integrin subunit alpha E)
- GOLT1B (golgi transport 1B)
- LYPLA1 (lysophospholipase 1)
- HMGCR (3-hydroxy-3-methylglutaryl-CoA reductase)
- ACYP2 (acylphosphatase 2)
- TCEA2 (transcription elongation factor A2)
- XPNPEP1 (X-prolyl aminopeptidase 1)
- GGA2 (golgi associated, gamma adaptin ear containing, ARF binding protein 2)
- SCGB1D1 (secretoglobin family 1D member 1)
- MSMO1 (methylsterol monooxygenase 1)
- EGFL6 (EGF like domain multiple 6)
- COX7B (cytochrome c oxidase subunit 7B)
- DNAJC15 (DnaJ heat shock protein family (Hsp40) member C15)
- ADRB2 (adrenoceptor beta 2)
- DBH (dopamine beta-hydroxylase)
- CSAD (cysteine sulfinic acid decarboxylase)
- NDST4 (N-deacetylase and N-sulfotransferase 4)
- ANKRD6 (ankyrin repeat domain 6)
- WBP11 (WW domain binding protein 11)
- NDUFB5 (NADH:ubiquinone oxidoreductase subunit B5)
- STMN2 (stathmin 2)
- MTERF3 (mitochondrial transcription termination factor 3)
- ELAVL4 (ELAV like RNA binding protein 4)
- DNAJB1 (DnaJ heat shock protein family (Hsp40) member B1)
- CRKL (CRK like proto-oncogene, adaptor protein)
- DHCR24 (24-dehydrocholesterol reductase)
- CCDC6 (coiled-coil domain containing 6)
- UTRN (utrophin)
- CMAS (cytidine monophosphate N-acetylneuraminic acid synthetase)
- CRMP1 (collapsin response mediator protein 1)
- PCDH8 (protocadherin 8)
- SUSD4 (sushi domain containing 4)
- MPC1 (mitochondrial pyruvate carrier 1)
- ZNF529 (zinc finger protein 529)
- LSM1 (LSM1 homolog, mRNA degradation associated)
- CDKL3 (cyclin dependent kinase like 3)
- EZR (ezrin)
- ATP5F1B (ATP synthase F1 subunit beta)
- NOTCH4 (notch receptor 4)
- TMEM242 (transmembrane protein 242)
- SRD5A3 (steroid 5 alpha-reductase 3)
- CIAPIN1 (cytokine induced apoptosis inhibitor 1)
